Organism: Homo sapiens
Source: Harmonizome dataset CMAP Signatures of Differentially Expressed Genes for Small Molecules
Set type: small molecule perturbation
Association: gene-small molecule associations by differential expression of gene following small molecule perturbation
Measurement: gene expression by microarray

Increased expression (98):
- BMP4 (bone morphogenetic protein 4)
- OGG1 (8-oxoguanine DNA glycosylase)
- COL1A1 (collagen type I alpha 1 chain)
- GLDC (glycine decarboxylase)
- RGS10 (regulator of G protein signaling 10)
- HNRNPM (heterogeneous nuclear ribonucleoprotein M)
- RIN1 (Ras and Rab interactor 1)
- NBL1 (NBL1, DAN family BMP antagonist)
- ZFP36L2 (ZFP36 like 2 zinc finger CCCH-type)
- RECQL5 (RecQ like helicase 5)
- HPX (hemopexin)
- ABCC3 (ATP binding cassette subfamily C member 3)
- SIK2 (salt inducible kinase 2)
- CTNNA1 (catenin alpha 1)
- SVEP1 (sushi, von Willebrand factor type A, EGF and pentraxin domain containing 1)
- PLAC4 (placenta associated 4)
- SH3BP2 (SH3 domain binding protein 2)
- BLTP3B (bridge-like lipid transfer protein family member 3B)
- LPCAT4 (lysophosphatidylcholine acyltransferase 4)
- RBFOX1 (RNA binding fox-1 homolog 1)
- BTBD8 (BTB domain containing 8)
- SUGP1 (SURP and G-patch domain containing 1)
- ADGRL1 (adhesion G protein-coupled receptor L1)
- SAMD4A (sterile alpha motif domain containing 4A)
- ADCK2 (aarF domain containing kinase 2)
- NECTIN1 (nectin cell adhesion molecule 1)
- TINF2 (TERF1 interacting nuclear factor 2)
- ATN1 (atrophin 1)
- MMP17 (matrix metallopeptidase 17)
- TMOD1 (tropomodulin 1)
- SPTBN1 (spectrin beta, non-erythrocytic 1)
- IL2RB (interleukin 2 receptor subunit beta)
- TAF6L (TATA-box binding protein associated factor 6 like)
- DEPP1 (DEPP autophagy regulator 1)
- CARD14 (caspase recruitment domain family member 14)
- RHEB (Ras homolog, mTORC1 binding)
- FGF16 (fibroblast growth factor 16)
- SYNDIG1 (synapse differentiation inducing 1)
- LIG3 (DNA ligase 3)
- LIMCH1 (LIM and calponin homology domains 1)
- CDK18 (cyclin dependent kinase 18)
- SEMA3G (semaphorin 3G)
- FBXO2 (F-box protein 2)
- CD58 (CD58 molecule)
- CSF1 (colony stimulating factor 1)
- ARAP1 (ArfGAP with RhoGAP domain, ankyrin repeat and PH domain 1)
- MX2 (MX dynamin like GTPase 2)
- CDK2 (cyclin dependent kinase 2)
- CALML3 (calmodulin like 3)
- PHLDB1 (pleckstrin homology like domain family B member 1)
- PAK4 (p21 (RAC1) activated kinase 4)
- GYPB (glycophorin B (MNS blood group))
- TLR2 (toll like receptor 2)
- GPR15 (G protein-coupled receptor 15)
- UMPS (uridine monophosphate synthetase)
- MLLT10 (MLLT10 histone lysine methyltransferase DOT1L cofactor)
- SERHL2 (serine hydrolase like 2)
- RAB3IL1 (RAB3A interacting protein like 1)
- HRH1 (histamine receptor H1)
- TRPC3 (transient receptor potential cation channel subfamily C member 3)
- PCSK6 (proprotein convertase subtilisin/kexin type 6)
- CRY2 (cryptochrome circadian regulator 2)
- FAM171A1 (family with sequence similarity 171 member A1)
- CACNG1 (calcium voltage-gated channel auxiliary subunit gamma 1)
- GDPD2 (glycerophosphodiester phosphodiesterase domain containing 2)
- LIMK1 (LIM domain kinase 1)
- ARVCF (ARVCF delta catenin family member)
- GHRHR (growth hormone releasing hormone receptor)
- MIP (major intrinsic protein of lens fiber)
- CDC42EP1 (CDC42 effector protein 1)
- PTPN21 (protein tyrosine phosphatase non-receptor type 21)
- PCK1 (phosphoenolpyruvate carboxykinase 1)
- KREMEN2 (kringle containing transmembrane protein 2)
- KRT8 (keratin 8)
- CARD10 (caspase recruitment domain family member 10)
- TBXA2R (thromboxane A2 receptor)
- ATXN2L (ataxin 2 like)
- NCOR2 (nuclear receptor corepressor 2)
- ADAM22 (ADAM metallopeptidase domain 22)
- ACP3 (acid phosphatase 3)
- CLTA (clathrin light chain A)
- SLC39A9 (solute carrier family 39 member 9)
- MAPK7 (mitogen-activated protein kinase 7)
- TMEFF1 (transmembrane protein with EGF like and two follistatin like domains 1)
- ATP1A2 (ATPase Na+/K+ transporting subunit alpha 2)
- RUNX1T1 (RUNX1 partner transcriptional co-repressor 1)
- ETV5 (ETS variant transcription factor 5)
- LMF2 (lipase maturation factor 2)
- PLLP (plasmolipin)
- SOAT2 (sterol O-acyltransferase 2)
- CDKN2A (cyclin dependent kinase inhibitor 2A)
- GPR85 (G protein-coupled receptor 85)
- NPFF (neuropeptide FF-amide peptide precursor)
- DLGAP4 (DLG associated protein 4)
- CLCN6 (Cl-/H+ antiporter 6)
- MR1 (major histocompatibility complex, class I-related)
- CD8A (CD8 subunit alpha)
- HCN4 (hyperpolarization activated cyclic nucleotide gated potassium channel 4)

Decreased expression (100):
- ABHD14A (abhydrolase domain containing 14A)
- ACTL8 (actin like 8)
- C10orf95 (chromosome 10 open reading frame 95)
- C1orf21 (chromosome 1 open reading frame 21)
- C1QTNF3 (C1q and TNF related 3)
- CBX8 (chromobox 8)
- CCDC71 (coiled-coil domain containing 71)
- CCDC9 (coiled-coil domain containing 9)
- CD74 (CD74 molecule)
- CD83 (CD83 molecule)
- CDHR2 (cadherin related family member 2)
- CHM (CHM Rab escort protein)
- CHRNA9 (cholinergic receptor nicotinic alpha 9 subunit)
- CHST1 (carbohydrate sulfotransferase 1)
- CLCA1 (chloride channel accessory 1)
- CNTNAP1 (contactin associated protein 1)
- CUEDC1 (CUE domain containing 1)
- CYP1A1 (cytochrome P450 family 1 subfamily A member 1)
- DENND5B (DENN domain containing 5B)
- DGAT1 (diacylglycerol O-acyltransferase 1)
- DGKE (diacylglycerol kinase epsilon)
- DNAI4 (dynein axonemal intermediate chain 4)
- DNMT3A (DNA methyltransferase 3 alpha)
- ELOA2 (elongin A2)
- ELP6 (elongator acetyltransferase complex subunit 6)
- EN2 (engrailed homeobox 2)
- EPX (eosinophil peroxidase)
- ERCC2 (ERCC excision repair 2, TFIIH core complex helicase subunit)
- FBXL7 (F-box and leucine rich repeat protein 7)
- FLJ21369
- FUZ (fuzzy planar cell polarity protein)
- GMEB1 (glucocorticoid modulatory element binding protein 1)
- GNG4 (G protein subunit gamma 4)
- GPR3 (G protein-coupled receptor 3)
- GTF2A1 (general transcription factor IIA subunit 1)
- GUSBP3 (GUSB pseudogene 3)
- H1-3 (H1.3 linker histone, cluster member)
- H2AC14 (H2A clustered histone 14)
- H2BC15 (H2B clustered histone 15)
- HDAC11 (histone deacetylase 11)
- HMOX1 (heme oxygenase 1)
- IFIT1 (interferon induced protein with tetratricopeptide repeats 1)
- IQSEC2 (IQ motif and Sec7 domain ArfGEF 2)
- KCNK10 (potassium two pore domain channel subfamily K member 10)
- KCNS1 (potassium voltage-gated channel modifier subfamily S member 1)
- KLF1 (KLF transcription factor 1)
- KRT83 (keratin 83)
- LAX1 (lymphocyte transmembrane adaptor 1)
- LINC03124 (long independently transcribed non-coding RNA 3124)
- LOC100286895 (cell division cycle 27 homolog pseudogene)
- LTC4S (leukotriene C4 synthase)
- LZTS3 (leucine zipper tumor suppressor family member 3)
- MAPKBP1 (mitogen-activated protein kinase binding protein 1)
- NDOR1 (NADPH dependent diflavin oxidoreductase 1)
- NHEJ1 (non-homologous end joining factor 1)
- NIPAL2 (NIPA like domain containing 2)
- NLRX1 (NLR family member X1)
- NPY4R (neuropeptide Y receptor Y4)
- OPRPN (opiorphin prepropeptide)
- PARP16 (poly(ADP-ribose) polymerase family member 16)
- PARP3 (poly(ADP-ribose) polymerase family member 3)
- PCDHGB6 (protocadherin gamma subfamily B, 6)
- PDE8B (phosphodiesterase 8B)
- PDK1 (pyruvate dehydrogenase kinase 1)
- PIM2 (Pim-2 proto-oncogene, serine/threonine kinase)
- PIP5K1A (phosphatidylinositol-4-phosphate 5-kinase type 1 alpha)
- POM121L2 (POM121 transmembrane nucleoporin like 2)
- PPP2R3B (protein phosphatase 2 regulatory subunit B''beta)
- PRKAB2 (protein kinase AMP-activated non-catalytic subunit beta 2)
- PRR14L (proline rich 14 like)
- PTPRM (protein tyrosine phosphatase receptor type M)
- RFXAP (regulatory factor X associated protein)
- RGS20 (regulator of G protein signaling 20)
- RLN1 (relaxin 1)
- RNASEL (ribonuclease L)
- RNF122 (ring finger protein 122)
- RPL13P5 (ribosomal protein L13 pseudogene 5)
- RUSC2 (RUN and SH3 domain containing 2)
- SEMA6D (semaphorin 6D)
- SGK2 (serum/glucocorticoid regulated kinase 2)
- SLC16A10 (solute carrier family 16 member 10)
- SLC16A4 (solute carrier family 16 member 4)
- SNAPC2 (small nuclear RNA activating complex polypeptide 2)
- SNORA21 (small nucleolar RNA, H/ACA box 21)
- SPTBN2 (spectrin beta, non-erythrocytic 2)
- STAB2 (stabilin 2)
- TBX19 (T-box transcription factor 19)
- TBX3 (T-box transcription factor 3)
- TEP1 (telomerase associated protein 1)
- TNS2 (tensin 2)
- TRAPPC14 (trafficking protein particle complex subunit 14)
- VASH1 (vasohibin 1)
- VASP (vasodilator stimulated phosphoprotein)
- VEGFB (vascular endothelial growth factor B)
- YJU2B (YJU2 splicing factor homolog B)
- ZBTB22 (zinc finger and BTB domain containing 22)
- ZNF280A (zinc finger protein 280A)
- ZNF304 (zinc finger protein 304)
- ZNF37BP (zinc finger protein 37B, pseudogene)
- ZNF41 (zinc finger protein 41)

Gene list: levobunolol-4134
